# AE-05-HA92_1uM

Organism: Homo sapiens
Source: Harmonizome dataset NIBR DRUG-seq U2OS MoA Box Gene Expression Profiles
Set type: drug perturbation
Association: gene-drug perturbation associations by differential expression of gene following drug perturbation
Measurement: gene expression by RNA-seq

Dose=1uM, 12-(4-methylpiperazin-1-yl)-6H-indolo[2,1-c][1,4]benzodiazepine, Mediator Release Inhibitors;GnRH (LHRH) Antagonists targeting GNRHR, GNRH1 (Novartis, 13505737)

Increased expression (1):
- RPS18 (ribosomal protein S18)

Decreased expression (1):
PRIM2

Link: https://pubchem.ncbi.nlm.nih.gov/compound/13505737
